# IFI16

Organism: Homo sapiens
Source: Harmonizome dataset LINCS L1000 CMAP CRISPR Knockout Consensus Signatures
Set type: gene perturbation
Association: gene-gene associations by differential expression of gene A following perturbation of gene B
Measurement: gene expression by L1000 assay

interferon, gamma-inducible protein 16. This gene encodes a member of the HIN-200 (hematopoietic interferon-inducible nuclear antigens with 200 amino acid repeats) family of cytokines. The encoded protein contains domains involved in DNA binding, transcriptional regulation, and protein-protein interactions. The protein localizes to the nucleoplasm and nucleoli, and interacts with p53 and retinoblastoma-1. It modulates p53 function, and inhibits cell growth in the Ras/Raf signaling pathway. Alternatively spliced transcript variants encoding different isoforms have been found for this gene. [provided by RefSeq, Apr 2011] (NCBI Entrez Gene Database, 3428)

Increased expression (250):
S100A8, HS2ST1, SRC, GJA1, DIPK1A, KRT14, HTRA1, TMEM158, CA12, PITX3, LTF, KRT5, VEGFA, KRT15, IGFBP2, SERPINB5, P3H2, COL6A3, CTSD, AUTS2, HOPX, CRABP2, HAS2, KRT13, MMP12,
S100A9, RAPSN, KRT16, TIMM22, ENG, CDH11, SRGN, EHD2, ENC1, COL1A2, SHB, WDR7, SDC1, ALOX5AP, CTSZ, DENND2B, DLK1, COL5A1, PKM, RGS4, FCGBP, DUOX2, PTK2B, GALNT1, CEACAM8,
PRR16, KRT6A, UXT, ADARB1, CEMIP, THY1, IGLL1, BBOX1, PLPP3, PRTN3, RFTN1, IPO13, CD9, POLR2L, OLFM4, LMNB2, PI3, ITGAE, COL3A1, EFNB2, ZNF395, SLC6A8, SIX2, AQP3, BGN,
CKAP4, NOTCH1, NPR3, HSPB1, CD320, CST7, FGFBP1, NME4, SLC2A5, LSS, NOTCH3, PRKD3, VASP, DSG3, APH1A, NETO2, NUSAP1, SPRED2, EIF1AY, MED22, DSC2, VCAM1, SERPINB2, KRT81, MMP9,
IFNAR1, PRKCA, EPHB3, LOXL1, SMAD7, ACTN1, TRIM29, TTC3, CLEC5A, COXFA4L2, CHST7, GLO1, SOX9, ABCC3, PTPRK, CD69, MEIS2, ACAA2, SPRR1B, SLC47A1, SIRT3, DNMT3A, CTNND1, NUCB1, NREP,
ANPEP, BPI, UBE2M, INHBB, BNIP3, CAVIN1, CHKB, FSCN1, CLCA2, GSTP1, RBM8A, ITGA8, ADCY2, PLXNA1, C1GALT1, VSNL1, SPRY1, CD8A, SUMO3, RFNG, CNN3, FBN2, FSTL1, TCF7L1, CXCL3,
SPARC, H2AX, ADM, DEFA4, TIMP3, IL2RG, TMEM14A, KRT1, SPINK5, PRG2, PCOLCE2, GABRP, BAX, TGFB1I1, PNMA2, MARCKS, CD248, ELN, NTS, LOX, PKP1, AURKB, SUPV3L1, TPM4, MIOS,
JAG1, ENO2, ARL4C, WNT5B, CLIP2, MBOAT2, HNRNPA0, MLLT3, PFKL, ZFHX4, TPSAB1, CD84, CENPE, NT5DC2, CIAO3, EXT1, SERPINE2, SHISAL1, GTF2IRD1, EPS8L2, KIF20A, CALML3, XYLT1, MARCKSL1, DUSP2,
HPCAL1, NBAS, GSTA4, POU2AF1, HLA-DQB2, XCL1, ZNF274, DLGAP4, TLK2, BIRC5, CHST2, ANXA6, CHI3L1, EFEMP1, ETHE1, CENPB, PDE4D, MEST, TEX261, CPA3, NFATC3, MXRA7, SPRY4, FST, VPREB3,
NR2F1, PDGFRB, CALR, LAPTM5, CD3D, LAMB1, CDH17, RRAGA, NEDD9, EMX2, SLC66A2, KRT6B, AHDC1, GFAP, CORO1A, LCN2, MMP8, SELENBP1, NOX1, SRD5A1, BCAT2, PFN1, TRIB2, THOC6, LBH

Decreased expression (250):
FIS1, CLU, AKAP12, SHTN1, HERPUD1, ISG15, CFH, DEFB1, KRT18, EPCAM, ADIRF, IFI27, TNFSF10, SERPINA1, MT1E, HSPB8, TSPAN13, TCIM, LRRFIP1, VAMP8, NPY1R, CST3, RXYLT1, HAL, EEF1A2,
TSC22D1, FGF13, MT1F, BST2, ITIH5, IFI6, ATF3, SERPINA3, MAFB, SLC30A1, HTATIP2, ALDH1A3, MT2A, SERPINA5, MT1M, FOSB, IFIT1, IRS2, STK10, TMT1A, ADH1B, DNAJA3, CDKN1A, SLC26A2, PRKAR2B,
GOLGA8A, CPVL, IGF2BP3, COBL, CXCL8, NAAA, CHRDL1, FRY, GCH1, DCN, EGR2, TSPAN8, EXOSC4, PTER, L1CAM, BEX4, KRT19, CYBA, MGP, MT1H, LMO2, ABCA8, MCL1, RPS6KA5, COL15A1,
RNF128, STXBP2, GAS7, CDKN1C, TPBG, ARHGAP29, SLC38A2, NR4A2, CHN2, ALB, ITGB3, GRB14, SORBS1, SYT1, PLA2G2A, ADO, LEPROT, FGL2, GULP1, WFDC2, IL6ST, BIK, ITPR3, ADH1C, NOTCH2NLA,
OLFM1, EGR3, PLAAT3, OPHN1, SST, ARID4A, MT1G, HHEX, CFB, RAB11FIP1, GTF2H2B, BAZ2B, ARHGEF3, ZBTB20, TRIM22, BIRC3, MIR22HG, ATP6V1C1, MT1X, AHR, MS4A6A, COL14A1, ANXA5, PSAP, SP110,
EIF5A, ZMAT3, AZGP1, F3, MANSC1, SYBU, CD55, HSPA1A, ERGIC2, STOM, EPB41L3, RBM47, RAB9A, KRT8, SLC38A1, SLC19A2, PRKCZ, MT1HL1, GBA1LP, BTG2, CD302, ABHD3, GPX3, C4BPA, DMTF1,
IRF8, DNAJC6, DDIT3, MICB, CPD, AHNAK, SNX10, DUSP5, EIF5B, ECM2, GDE1, CPE, PDZD2, ELL2, PDCD4, NBPF10, EHHADH, KLF4, PNN, ARG2, QKI, RUFY3, TFPI, TRIP12, CES1,
RNFT1, ALDH1A1, PRNP, SULT1A1, LUM, ZNF721, SLC1A1, CDS1, MOCOS, MAP1LC3B, IFI44L, FXYD3, GAD1, SAMHD1, GLCE, CXCL12, EMP2, APOD, CYB5R2, UBE2B, CADM1, CRP, CD14, G0S2, CFI,
CTSS, NLGN4X, CD163, ENPP4, SLC7A7, DNAJB9, NIBAN1, MOB4, PON2, RASSF2, TAC1, CYP2E1, MS4A4A, C3, CTSC, PTGIS, TLR2, ASPN, REEP1, TLR4, FKBP5, CTTN, GABARAPL1, ETNK1, TFAP2C,
HSD17B2, TPPP3, NUDT4, HTR2B, NRBF2, HECA, ATP1A2, HERC5, KMT5B, ELF1, CPM, AP1S2, TRAM1, SAT1, ANKS1A, TGM2, HSBP1, BRD2, DCPH1, POP7, PEG3, GSTM3, TMBIM1, PICALM, MINDY1

Link: https://ncbi.nlm.nih.gov/gene/3428
